Gene set: CPC006 PC3 24H-pac 1-10.0
Species: Homo sapiens
Database: Enrichr library LINCS L1000 Chem Pert
Set type: genes differentially expressed after treatment with a drug or compound
Resource: https://clue.io/

Up-regulated or higher (238):
AASS, ABCA4, ABCA5, ABCA6, ABHD2, ACACA, ACSF2, ACTG1, ACTL7B, ACTL8, ACVR1, ADAMTS8, ADAP1, ADCY2, ADH5, ADM, ADRA2A, ADRA2B, ADRB3, AK2, AKR1B1, AKT1, ALDH4A1, AMDHD2, ANKRA2,
ANP32A, ANXA4, AP1M2, AP2S1, AP3D1, APBB1, APC2, APEH, APMAP, APOE, APOOL, AQP1, ARHGAP19, ARHGAP28, ARHGEF15, ARHGEF6, ARIH1, ARPC2, ASAP2, ASCL1, ASCL2, ASCL3, ASIC2, ASMTL, ASXL2,
ATG9A, ATP11A, ATP1A1, ATP5F1D, AZGP1P1, BAP1, BCR, BIRC2, BLTP1, BTBD3, BTD, C1QA, C2CD2L, C2CD5, CACNG4, CACNG5, CADM4, CAPN10, CAPZA2, CARMIL1, CASP1, CASP6, CASP8, CASQ1, CAV1,
CAV2, CBLL1, CCDC25, CCDC33, CCHCR1, CCL18, CCL25, CCR9, CD53, CD55, CDC14B, CDC40, CDC42EP1, CDH3, CDKN2D, CENPS, CEP72, CEP76, CEP85, CHKB, CHMP1B, CHRNA4, CHRNA9, CHRNG, CILP,
CLIP3, CLN5, CNPY2, CNPY4, COL1A1, COPZ2, CPD, CREB3L1, CROCC, CRY2, CRYGA, CRYGB, CRYGC, CUL9, CYB5R2, DARS1, DCAF11, DCAF6, DIPK2B, DNAI2, DNAJB4, DNASE1L1, DPT, DPYSL4, DTWD1,
DTX2, DYNLT1, EBAG9, EIF3M, EML4, ENPP1, EPB41L2, ESR1, FAIM, FAM149B1, FAM53C, FBLN1, FBXL12, FLJ42627, FOXRED2, FSCN1, FSD1, GABRA6, GABRB3, GAS2, GATA1, GCLC, GHR, GMDS, GMFB,
GNAI3, GNS, GOLGA1, GPR22, GRN, GTF2H3, GTF2IRD1, H4C4, HCRT, HEBP1, HEMK1, HIC2, HIGD1B, HLA-DRA, HLF, HNF4G, HNRNPAB, HNRNPH2, HOXD1, HRC, HSD17B11, IFNW1, IFT122, IGKC, IL4R,
IL6ST, ITCH, JPT2, KCNJ1, KIF2C, KIR2DS5, KRT84, LDB3, LINC00574, LST1, MAPRE3, MCM3, MNAT1, NFATC3, NKAPD1, NPAS2, NPHP1, NPHP4, NR3C1, NR3C2, P2RY2, PAX4, PDGFRA, PECR, PKP3,
PLCE1, PMS2P3, PPIL2, PRL, PSIP1, PTN, RAD51C, RBMX, RETSAT, SIRT3, SMNDC1, SNCA, SORBS3, SPAG7, SPDL1, STIMATE, SYK, SZRD1, TANK, TBC1D1, TBC1D9B, TBXA2R, TLCD3A, TLE6, TM2D3,
TMEM230, TRAPPC3, TSKU, UBE2C, UBQLN2, UGCG, UGDH, UGT8, USP15, VAV3, WASHC3, ZC3H7B, ZNF512B

Down-regulated or lower (112):
- SIRAL2 (SIR2 antiphage like 2)
- ARNT (aryl hydrocarbon receptor nuclear translocator)
- GABRQ (gamma-aminobutyric acid type A receptor subunit theta)
- CENPQ (centromere protein Q)
- EIF5B (eukaryotic translation initiation factor 5B)
- GAR1 (GAR1 ribonucleoprotein)
- ZSCAN12 (zinc finger and SCAN domain containing 12)
- CALML5 (calmodulin like 5)
- BCLAF1 (BCL2 associated transcription factor 1)
- ZP2 (zona pellucida glycoprotein 2)
- DICER1 (dicer 1, ribonuclease III)
- ZNHIT6 (zinc finger HIT-type containing 6)
- PAICS (phosphoribosylaminoimidazole carboxylase and phosphoribosylaminoimidazolesuccinocarboxamide synthase)
- FAM117A (family with sequence similarity 117 member A)
- ELOVL1 (ELOVL fatty acid elongase 1)
- DRC4 (dynein regulatory complex subunit 4)
- MELK (maternal embryonic leucine zipper kinase)
- DAXX (death domain associated protein)
- DYNLL1 (dynein light chain LC8-type 1)
- TERF2IP (TERF2 interacting protein)
- NPC1 (NPC intracellular cholesterol transporter 1)
- ZNF79 (zinc finger protein 79)
- ZMIZ1 (zinc finger MIZ-type containing 1)
- ZNF787 (zinc finger protein 787)
- LPGAT1 (lysophosphatidylglycerol acyltransferase 1)
- ZNHIT3 (zinc finger HIT-type containing 3)
- NRCAM (neuronal cell adhesion molecule)
- BAZ2A (bromodomain adjacent to zinc finger domain 2A)
- B9D2 (B9 domain containing 2)
- ZNF783 (zinc finger protein 783)
- CDC27 (cell division cycle 27)
- CENPC (centromere protein C)
- DPP6 (dipeptidyl peptidase like 6)
- SLF2 (SMC5/6 complex localization factor 2)
- BLMH (bleomycin hydrolase)
- ALX4 (ALX homeobox 4)
- ZNF839 (zinc finger protein 839)
- NRAS (NRAS proto-oncogene, GTPase)
- CD86 (CD86 molecule)
- CABIN1 (calcineurin binding protein 1)
- HROB (homologous recombination factor with OB-fold)
- GFI1B (growth factor independent 1B transcriptional repressor)
- ACRV1 (acrosomal vesicle protein 1)
- ATG2B (autophagy related 2B)
- COBLL1 (cordon-bleu WH2 repeat protein like 1)
- ZNHIT2 (zinc finger HIT-type containing 2)
- CUX2 (cut like homeobox 2)
- ANKRD36BP2 (ankyrin repeat domain 36B pseudogene 2)
- ITGB6 (integrin subunit beta 6)
- HSPH1 (heat shock protein family H (Hsp110) member 1)
- PDZK1 (PDZ domain containing 1)
- CLTB (clathrin light chain B)
- CSNK1G1 (casein kinase 1 gamma 1)
- MRPL19 (mitochondrial ribosomal protein L19)
- DTNA (dystrobrevin alpha)
- DMAC2 (distal membrane arm assembly component 2)
- FOXA2 (forkhead box A2)
- P4HA2 (prolyl 4-hydroxylase subunit alpha 2)
- ZZEF1 (zinc finger ZZ-type and EF-hand domain containing 1)
- EXOSC2 (exosome component 2)
- RPN1 (ribophorin I)
- EED (embryonic ectoderm development)
- APBA2 (amyloid beta precursor protein binding family A member 2)
- AVPR1A (arginine vasopressin receptor 1A)
- FOXG1 (forkhead box G1)
- GNAL (G protein subunit alpha L)
- AURKA (aurora kinase A)
- RMC1 (regulator of MON1-CCZ1)
- PTPRF (protein tyrosine phosphatase receptor type F)
- BPESC1 (blepharophimosis, epicanthus inversus and ptosis candidate 1)
- GGA1 (golgi associated, gamma adaptin ear containing, ARF binding protein 1)
- ACTR5 (actin related protein 5)
- SMC4 (structural maintenance of chromosomes 4)
- DDX19A (DEAD-box helicase 19A)
- ARFIP1 (ARF interacting protein 1)
- GABRE (gamma-aminobutyric acid type A receptor subunit epsilon)
- ZNF84 (zinc finger protein 84)
- FLNB (filamin B)
- CD24 (CD24 molecule)
- CTTN (cortactin)
- FPGT (fucose-1-phosphate guanylyltransferase)
- ITGB5 (integrin subunit beta 5)
- CEP57 (centrosomal protein 57)
- CPOX (coproporphyrinogen oxidase)
- TNIP1 (TNFAIP3 interacting protein 1)
- TASP1 (taspase 1)
- CRYZL1 (crystallin zeta like 1)
- GNB1 (G protein subunit beta 1)
- TMEM242 (transmembrane protein 242)
- TRIB1 (tribbles pseudokinase 1)
- POLR1HASP (POLR1H antisense, pseudogene)
- BABAM2 (BRISC and BRCA1 A complex member 2)
- C6 (complement C6)
- ZNRF4 (zinc and ring finger 4)
- TBK1 (TANK binding kinase 1)
- LMX1B (LIM homeobox transcription factor 1 beta)
- ABHD2 (abhydrolase domain containing 2, acylglycerol lipase)
- EML3 (EMAP like 3)
- KIF18B (kinesin family member 18B)
- ZYX (zyxin)
- DNAJB6 (DnaJ heat shock protein family (Hsp40) member B6)
- ALDOA (aldolase, fructose-bisphosphate A)
- ZSCAN16 (zinc finger and SCAN domain containing 16)
- CDC16 (cell division cycle 16)
- MAPKAPK2 (MAPK activated protein kinase 2)
- NCK2 (NCK adaptor protein 2)
- CFAP69 (cilia and flagella associated protein 69)
- ENOPH1 (enolase-phosphatase 1)
- GAS7 (growth arrest specific 7)
- ADGRB3 (adhesion G protein-coupled receptor B3)
- ATG4B (autophagy related 4B cysteine peptidase)
- ZNF862 (zinc finger protein 862)
